Organism: Homo sapiens
Source: Enrichr library LINCS L1000 Chem Pert
Set type: genes differentially expressed after treatment with a drug or compound
Resource: https://clue.io/

Up-regulated or higher (83):
CDADC1 ERCC5 HEY1 UTP25 GYPA ERVMER34-1 IL13RA1 CENPE BCL2 ARHGAP19 ARHGEF6 CYP51A1 CNPY2 CHD7 BBX DYNLT1 CPA2 ATG12 EIF2S2 FFAR2 DBH TBPL1 CCND3 CCDC22 NPY4R
GAPDH ERG C5 CNMD DBP BIRC5 PTK2B ADH5 WDR26 ECHDC2 ADAM28 ALDH6A1 ACTL7B APEH CYP4A11 NREP ALX3 ARHGAP35 COA1 CCNF AQP1 ATP2A3 CLDN7 CHMP1B ATP6V0C
BCR MNAT1 COPS8 IKBKE MYCBP ARHGAP25 CAMSAP1 MMP1 USP1 AP3S2 CRLF2 ADH7 ANKRD17 FBXO9 HCG4B CACNB2 EHD1 DDX4 NRP1 ATAD2 CELSR3 DCUN1D4 NPM3 NPM1 DKFZP434A062
EIF1AX ACO2 ATF4 EMC7 ARHGAP22 COL11A2 EPB41L2 PDHX

Down-regulated or lower (71):
ACSL3, AIF1, AKAP9, AKT3, ALOX5AP, ALPK1, ANGEL2, ANGPTL4, ARFGAP1, ARG2, ATG9A, AVEN, CD164, CD8A, CDC20, CDH8, CDK10, CEBPZ, CHMP7, CNOT8, COG7, DICER1, DKK3, DNASE2, DPYD,
DUSP7, EI24, EID1, FERMT2, FPGS, FZD7, GMDS, IER3IP1, IFI44L, IGHM, IL1R1, IL22RA1, IL6ST, INF2, IQSEC3, KARS1, KCND3, KCNK15, KLK13, L1CAM, LAMA4, LOC440434, MAN2B1, MAP2K2, MEIS3P1,
MTMR7, NBR1, NCR3, NOX1, NR3C1, NRSN2, NRTN, ODR4, OR10J1, P4HA2, PHC1, PLEKHH3, PPID, PPP1R7, PTPN13, RRN3, STK39, TATDN2, ZNF821, ZNF83, ZNF862

Gene set: CPC006 MDST8 6H-BRD-K94325918-10.0
